# TAF1

Organism: Homo sapiens
Source: CM4AI KOLF21J CRISPRi Gene Perturbation Atlas, Harmonizome

Up-regulated genes (285):
GGACT, CFAP161, CYP1B1, FGF16, SDS, REM2, ADRB2, TRHR, RIBC1, TAS2R4, PWWP2B, LMO1, CATSPERE, NIPAL2, FZD8, GAL3ST4, F2RL2, CYP2U1, MPZL1, ZNF480, RCN2, DPYD, USP39, TIE1, OXGR1,
TBC1D9, H2BC1, GPR20, CFAP299, NAT16, RDM1, RAB37, LGR5, SYTL5, ENPP6, C1QTNF2, FGFR3, PSMA1, LRRC63, SLC38A3, IL12A, PSD4, INSYN1, NTNG2, ZNF534, LSM6, ADAM20, ELAVL3, RGS7, COL5A1,
SPEF2, SLC17A6, PRKACA, RNF128, CLVS2, SYPL2, PTPRQ, CYRIA, EFCAB5, CRYGN, GDAP1L1, DNAJB7, KDM6B, FGF23, H3C14, PIK3R1, GALNT4, HERC6, CATSPER3, P2RY2, RHOV, CLCN1, PCDHGB4, RAE1, SPEF1,
BDH2, GPR68, OPRK1, TBX19, ECT2L, HEYL, NGF, CCDC175, SLC26A8, KCNAB3, INHBC, TTC29, ZNF853, SPDEF, GRIK1, PLA2G6, EDN3, RNF44, FICD, PLD4, SIDT1, ADAMTSL3, DCDC1, POPDC2, LBP,
MALL, AHRR, DLX2, SLC22A6, SLC46A1, NOTCH2NLA, SFXN3, GAS1, MARVELD3, NAT2, LOX, RMDN2, NPAS2, CEND1, PLAGL1, CERCAM, HOOK2, MUCL3, TECTA, FCSK, GTF3C5, ABCC3, H2AC15, SMIM35, DHRS9,
UBXN11, SCGN, CCDC22, MSC, SYT5, CFAP61, SAMD15, CFAP54, GARS1, TEX11, SERPINI2, GNG3, PCDHB12, C2orf80, ANGPT4, VPS16, RNPC3, LMNTD1, CRLF1, PNMA8C, PROZ, SKAP1, AHSP, TRAPPC14, FAXDC2,
PCDHGA5, IL15, SPDYC, TUBA8, NYAP1, CST1, LMX1B, SNPH, TINCR, FOXA2, RFX8, TTC7B, APCDD1, DIPK1A, C1orf53, SLC27A3, FIMP1, RLN1, FNDC11, KCNK2, TUBA4B, PPP1R3E, BEST2, TMEM187, TENT5D,
IQCE, MORN2, DCHS1, STAT5B, RAI2, AKR1C1, CYTIP, B3GNT4, FOSL2, CCT6A, GRIN2C, ADGRV1, ITGA11, C5AR1, ADAM29, ZSWIM1, COLGALT2, CFP, SMYD2, LILRB3, PDCL2, OVCH2, WDR89, HYDIN, TCF25,
KCNA3, HLA-DRB1, CDNF, PCDH19, SLC16A8, ARHGEF25, LRRC45, ALOX12, TMEM221, GFRA1, GAPDHS, NCF1, MIEF2, SERPINB13, PAPPA, TAF1C, GALNTL5, AKR1B15, SVEP1, ZNF276, CLVS1, SPATA20, CROT, CCDC183, FES,
CCDC134, SLITRK5, ARID4B, PCDHGA1, ZNF233, LENG9, KCNJ11, C1orf167, PIGA, TGM2, SMCO4, POGLUT2, GCOM1, DNAH10, SLC26A1, C22orf15, NDUFA11, HTR1A, DCAF10, UCK1, P2RY8, RNF14, COLEC10, TESK1, FBP2,
USP35, NHERF4, SYT7, ZFYVE16, RHOJ, RGL4, PADI2, TBXAS1, FGGY, UBA3, NHS, FRAT1, KCTD19, HGD, IL23A, C10orf95, THOC6, GNA15, PSORS1C2, TMEM175, VMA21, TINAGL1, SAXO5, APOC4, CNTFR,
FAS, UPK3BL1, C20orf203, SCUBE3, IFT25, NATD1, ZNF358, MEI1, OVGP1, ANKRD53
